Organism: Homo sapiens
Source: Enrichr library L1000 Kinase and GPCR Perturbations
Set type: genes differentially expressed after knockdown, knockout, mutation or overexpression of the named gene
Resource: https://clue.io/

Up-regulated or higher (300):
MLLT10 NEUROD4 DCAF4 CHRNA10 RNF32 GP5 SLC22A13 FRS3 ATP2C2 PIK3R4 POLL DNAH6 ZC3H7B FZD8 RASGRF1 TPT1 ODF1 NPVF SPAM1 RAB40A FAM182B AURKC EFNB1 ZCCHC4 ROS1
LRIT1 ROBO4 IL1RAPL2 DENND6B DGCR8 OR7A10 KALRN OR5I1 ARHGAP33 SPATA6L TCP10L ZBTB7A PDPK1 TRHR KCNG1 EPHA3 PLA2R1 IL9R PACS1 ZNF224 ACVR1B PFN1 MCM3AP AKAP6 SOX30
TACR3 AKT2 NHLH1 ABCB11 KLHL25 PAK4 HUWE1 TNP2 GUCY1A2 CLOCK XIST ENTREP2 ATP6V1D DRD3 GRM6 SMCP LINC01711 SLC8A2 MIER2 CRYBA4 RPL35 KATNIP DLG1 DMWD RPF1
FRAS1 IFNA21 DMPK TEX15 CA8 RAB11FIP3 SREBF2 LOC100507284 LSS FSTL4 SDC1 OPRK1 ANP32CP PCLO AKAP3 HSD17B3 TEX13A KCNB2 RPA4 KLHL35 PCDHGA1 STIM1 H2BC3 MORC1 FGF23
GPR12 OCRL PDAP1 ACRV1 CMKLR2 SLC9A8 HDAC6 ELK1 ZNF500 PBRM1 OR2H2 ARHGAP28 TAS2R3 ITGB3 RGSL1 LINC00588 AMH ZNF484 KIAA0485 ZNF335 WDR55 DYRK1B HCRTR2 ANO2 NR6A1
OR10J1 VPS13A CYP2C9 MTOR RPS3A NTSR2 BTG4 VWA7 MAGOH CYSLTR1 AGRP GOLGA6A ZMYM1 BCORL1 RPS8 FLJ42627 SIPA1L3 GUCA1B ESRRB DYNC1LI2 TSBP1 LUZP4 F2RL2 NTNG1 RPL8
NR2E3 AFDN IL19 NCKIPSD SNAPC3 RPL12 RPL7 IFNA7 P2RY4 DAB1 MKRN7P AQR LOC1720 SP3P SSTR4 ARHGAP35 CHST10 PDE12 CCDC33 GRIN2A TNR PKN2 ABCA11P MKRN3 ARHGEF15
SLC9A5 NPFF HK2 TRIM62 NPAP1 CACNA1F MAPK8IP3 FGF22 CYLC1 BRMS1 NCR1 RAD21L1 PPARA SCNN1D PLA2G6 CPS1-IT1 CDKN2D GML POFUT2 CPSF7 CEP164 CDKL5 PCDHB1 RPL13A SLC1A7
HMGCS1 NFRKB C1orf159 NSUN6 RACK1 GPR85 FETUB CEACAM3 DNAI4 CEACAM21 FGF20 MAPK8 SLC6A13 BTC NHLH2 CETN1 DCC ZNF355P PTPN14 HAP1 TNPO2 LRP6 H2AP CACTIN SEZ6L
PPP4R2 CDH20 CCDC57 PRAMEF10 MTF2 MTSS1 AVIL MPL POU6F2 PCSK6 KMT2D ZFHX2 TMEM120B ZNF778 TCL6 INE1 ST7L GBF1 PPP4R1 RAD54L2 MAP2K5 ONECUT1 SYCP1 MAGOH2P PDE6A
OTUB1 SEC14L4 RPL17 RPL4 MAP3K13 CHAT KLHL18 MIA2 VAC14 HSPA5 ATG5 QPCTL DHX34 TEF GPR176 DOP1B APOL5 GPR75 CCIN TAF1C MIF EHD2 TXNRD2 GP6 SPACA1
LINC01558 NR5A1 DOC2A KIR2DS3 PRDM9 TMEM39B RNF17 ZNF263 IL5 SIGLEC6 ACR BRINP2 PCDH11X BMP10 EEF2 CRABP2 STEAP1B NRSN2 ARHGEF12 RPS14 NDUFB8 OPN1SW SNORA21 RASL11B FBXW10B

Down-regulated or lower (300):
AAAS AANAT AARS1 ABCD2 ACADS ACBD4 ACHE ACTB ADAM18 ADAM20 ADCK2 ADGRA2 ADGRF1 ADPRM ADRA1A AKT1 ALDH5A1 ALKBH4 ANK1 ANKEF1 AOC2 AP4M1 APEX1 ARHGAP44 ASCL2
ASMT ATAD5 ATP5F1E ATP5PD ATP9B ATPAF2 AVPR2 B4GALNT1 BAIAP2L2 BARX1 BCKDK BCO1 BMP3 BMP8B BPESC1 BPNT1 C14ORF56 C14orf93 CADM4 CASP10 CASP5 CCAR2 CCNI CD4 CDKL1
CEP15 CHRNA6 CHRND CHRNE CIB2 CNOT9 COQ2 COX10 CPLX2 CRHR1 CRYGA CRYGD CT62 CTC1 DCPS DDX28 DHRS7B DKFZP434C153 DMC1 DNPEP DNPH1 DOCK5 DUS4L EEF1D EIF1B
ENOPH1 ERAP1 ESR2 FARS2 FBXO22 FBXO4 FCGR1A FCN2 FER FFAR3 FLJ13224 FOXD3 GAL3ST4 GALK1 GARS1 GEMIN8 GIT2 GLI2 GMPPA GNRH1 GP2 GPS2 GRIN2D GRIP2 GSN-AS1
GSTK1 GUCY2D H2BC15 H4C7 HAUS5 HCG26 HCG4B HERC3 HEXA-AS1 HLA-DRB4 HPS1 HS3ST3B1 IFNA6 IFNA8 IFNW1 IGHG1 IGLV4-60 IGLV6-57 IKZF1 IL16 IL2RG IRF5 ITPA KCNA10 KCNK13
KCNMB2 KEAP1 KIAA0319 KIR3DX1 KLF17P1 KNL1 KRT19 KRT8 KRT83 KRT84 KRTAP1-3 KRTAP9-9 LAMA1 LAMB4 LBX1 LDB3 LHX5 LILRA1 LILRA5 LIM2 LMAN1L LOC100130741 LOC100287483 LOC100505960 LPAR4
LY6G6E MAP4K5 MAPKAPK5-AS1 MCF2L-AS1 MCPH1 MNX1 MOS MPIG6B MRPS18C MSH3 MTMR8 MTUS2 MVB12B MYBPC3 MYL10 MYT1 N4BP2L1 N4BP2L2-IT2 NAGA NBR2 NECTIN1 NF2 NFATC1 NFYB NHP2
NKX2-5 NLRP3 NOCT NOS1 NOX3 NPEPPS NPHP1 NPY4R NSD3 NSUN7 NT5C NUP85 OGFOD2 OMP OR10H2 OR1A2 OR2B6 OR2J2 OSGIN2 OTOF OTOR P2RX2 PAX9 PCBD1 PCDHA10
PCDHB8 PCDHGA11 PCDHGA9 PCNX2 PLCB2 PLSCR1 PPEF2 PPIF PPP1R3A PPY2P PRDM8 PRELP PRKN PRO2964 PSMF1 PTK6 PTPRJ PVT1 PYGO1 QTGAL RAD51B RBCK1 RBMS2 RDH8 RECQL5
RENBP RFX3 RHEB RMND5B RNASEL RND2 RNF185 RNPEPL1 RPAIN RPUSD2 S100A5 SAP18 SAP30BP SCN2B SEMA6C SERGEF SH2D3A SH3BP1 SIRPB1 SIRT5 SLC16A5 SLC24A1 SLC25A5 SLC48A1 SLC5A7
SLC66A1 SLC66A3 SMOX SNX29 SOCS3 SOS2 SOX1 SOX21 SP2 SPO11 SRY ST3GAL4 STAM2 STK11 SYDE1 SYNGR1 TAS2R8 TBC1D1 TBX5 TBX6 TFAP4 TIMELESS TLR6 TMEM156 TMEM94
TNNI3 TRDN TRIM14 TRPC3 TTC38 UBOX5 UBXN4 ULK4 UTY VENTX VHL VPS41 WDR76 YTHDC2 ZBTB25 ZBTB7C ZFP64 ZMAT5 ZNF174 ZNF234 ZNF3 ZNF442 ZNF460 ZNF614 ZPR1P1

Set: FYN knockdown 96h MCF7
